CPC002 VCAP 6H-papaverine hydrochloride-10.0
Homo sapiens, Enrichr library LINCS L1000 Chem Pert

Set type: genes differentially expressed after treatment with a drug or compound
Resource: https://clue.io/

Up-regulated or higher (21):
- ABCA6 (ATP binding cassette subfamily A member 6)
- ADRA1A (adrenoceptor alpha 1A)
- CDKL3 (cyclin dependent kinase like 3)
- CMAS (cytidine monophosphate N-acetylneuraminic acid synthetase)
- DCAF8 (DDB1 and CUL4 associated factor 8)
- GLO1 (glyoxalase I)
- IL16 (interleukin 16)
- INF2 (inverted formin 2)
- ING1 (inhibitor of growth family member 1)
- LAMB4 (laminin subunit beta 4)
- LDOC1 (LDOC1 regulator of NFKB signaling)
- MTCL1 (microtubule crosslinking factor 1)
- NR3C1 (nuclear receptor subfamily 3 group C member 1)
- OGFRL1 (opioid growth factor receptor like 1)
- OPRM1 (opioid receptor mu 1)
- PDE6G (phosphodiesterase 6G)
- PPP2R5D (protein phosphatase 2 regulatory subunit B'delta)
- RREB1 (ras responsive element binding protein 1)
- SLC25A4 (solute carrier family 25 member 4)
- SLC26A1 (solute carrier family 26 member 1)
- TMT1A (thiol methyltransferase 1A)

Down-regulated or lower (23):
BRD3OS, BAD, ANO10, NOL3, ANXA11, ARF4, CD81, B3GALT1, BCAT2, EML3, CLN3, LYRM1, CASKIN2, HSPH1, PDE4DIP, ST8SIA3, EP300, EEF1G, LILRB3, DSG2, DNAJC6, AVEN, ALOX5AP
